Gene set: CRCGN011_HEPG2_24H:G11
Species: Homo sapiens
Database: Harmonizome dataset Carcinogenome Chemical Perturbation Carcinogenicity Signatures
Description: fd & c blue no. 2 2.5 um perturbation at 24 h in HEPG2 (Carcinogenome)
Set type: small molecule perturbation
Association: gene-small molecule perturbation associations by differential expression of gene following small molecule perturbation
Measurement: gene expression by L1000 assay

Increased expression (23):
- MLLT11 (MLLT11 transcription factor 7 cofactor)
- LCN2 (lipocalin 2)
- NMU (neuromedin U)
- PPARG (peroxisome proliferator activated receptor gamma)
- UBQLN2 (ubiquilin 2)
- STK10 (serine/threonine kinase 10)
- ABHD4 (abhydrolase domain containing 4, N-acyl phospholipase B)
- STIMATE (STIM activating enhancer)
- RRS1 (regulator of ribosome synthesis 1)
- SSBP2 (single stranded DNA binding protein 2)
- IKBKE (inhibitor of nuclear factor kappa B kinase subunit epsilon)
- CIRBP (cold inducible RNA binding protein)
- SHC1 (SHC adaptor protein 1)
- SNCA (synuclein alpha)
- ZNF589 (zinc finger protein 589)
- SCRN1 (secernin 1)
- CRELD2 (CRELD disulfide isomerase 2)
- SOCS2 (suppressor of cytokine signaling 2)
- FPGS (folylpolyglutamate synthase)
- CHEK2 (checkpoint kinase 2)
- LOC122526780 (uncharacterized LOC122526780)
- ZFP36 (ZFP36 zinc finger CCCH-type)
- PPP6C (protein phosphatase 6 catalytic subunit)

Decreased expression (32):
- VAT1 (vesicle amine transport 1)
- COG4 (component of oligomeric golgi complex 4)
- CD320 (CD320 molecule)
- FASTKD5 (FASTK mitochondrial RNA regulator 5)
- KDM3A (lysine demethylase 3A)
- GDF15 (growth differentiation factor 15)
- FABP5 (fatty acid binding protein 5)
- GTPBP8 (GTP binding protein 8)
- CCDC86 (coiled-coil domain containing 86)
- FGFR4 (fibroblast growth factor receptor 4)
- DNAJA3 (DnaJ heat shock protein family (Hsp40) member A3)
- HMG20B (high mobility group 20B)
- TARBP1 (tRNA guanosine 2 -O-methyltransferase TARBP1)
- GNAS (GNAS complex locus)
- DHRS7 (dehydrogenase/reductase 7)
- AZGP1 (alpha-2-glycoprotein 1, zinc-binding)
- PLEKHJ1 (pleckstrin homology domain containing J1)
- IGF2BP2 (insulin like growth factor 2 mRNA binding protein 2)
- HEATR1 (HEAT repeat containing 1)
- NRIP1 (nuclear receptor interacting protein 1)
- FOS (Fos proto-oncogene, AP-1 transcription factor subunit)
- PCDH17 (protocadherin 17)
- SELE (selectin E)
- TRAT1 (T cell receptor associated transmembrane adaptor 1)
- CAVIN2 (caveolae associated protein 2)
- GRB7 (growth factor receptor bound protein 7)
- LRPAP1 (LDL receptor related protein associated protein 1)
- RAB1B (RAB1B, member RAS oncogene family)
- PDHX (pyruvate dehydrogenase complex component X)
- ADGRL4 (adhesion G protein-coupled receptor L4)
- CORO7-PAM16 (CORO7-PAM16 readthrough)
- QTRT2 (queuine tRNA-ribosyltransferase accessory subunit 2)
